Organism: Homo sapiens
Source: Enrichr library LINCS L1000 Chem Pert
Set type: genes differentially expressed after treatment with a drug or compound
Resource: https://clue.io/

Up-regulated or higher (58):
- ABCD3 (ATP binding cassette subfamily D member 3)
- ACVRL1 (activin A receptor like type 1)
- ADA2 (adenosine deaminase 2)
- ADRB3 (adrenoceptor beta 3)
- ALDH3A2 (aldehyde dehydrogenase 3 family member A2)
- APOE (apolipoprotein E)
- ARFRP1 (ARF related protein 1)
- ATP4B (ATPase H+/K+ transporting subunit beta)
- BCL2 (BCL2 apoptosis regulator)
- C11orf71 (chromosome 11 open reading frame 71)
- CCL25 (C-C motif chemokine ligand 25)
- CD6 (CD6 molecule)
- CDC40 (cell division cycle 40)
- CDC42BPA (CDC42 binding protein kinase alpha)
- CDKN1B (cyclin dependent kinase inhibitor 1B)
- CENPS (centromere protein S)
- CEP250 (centrosomal protein 250)
- CHI3L1 (chitinase 3 like 1)
- COPS8 (COP9 signalosome subunit 8)
- CTTN (cortactin)
- CUL4B (cullin 4B)
- CUL9 (cullin 9)
- CXCL10 (C-X-C motif chemokine ligand 10)
- CXCL11 (C-X-C motif chemokine ligand 11)
- DHRS12 (dehydrogenase/reductase 12)
- DLEC1 (DLEC1 cilia and flagella associated protein)
- DNPH1 (2'-deoxynucleoside 5'-phosphate N-hydrolase 1)
- DPT (dermatopontin)
- DPY19L2P2 (DPY19L2 pseudogene 2)
- DTNA (dystrobrevin alpha)
- DUS1L (dihydrouridine synthase 1 like)
- ECH1 (enoyl-CoA hydratase 1)
- EYA2 (EYA transcriptional coactivator and phosphatase 2)
- FAM149B1 (family with sequence similarity 149 member B1)
- FXYD5 (FXYD domain containing ion transport regulator 5)
- GM2A (ganglioside GM2 activator)
- GMFB (glia maturation factor beta)
- HAVCR1 (hepatitis A virus cellular receptor 1)
- HNRNPUL2 (heterogeneous nuclear ribonucleoprotein U like 2)
- IGFBP1 (insulin like growth factor binding protein 1)
- IL13RA1 (interleukin 13 receptor subunit alpha 1)
- IL1R1 (interleukin 1 receptor type 1)
- KLK8 (kallikrein related peptidase 8)
- LINC03124 (long independently transcribed non-coding RNA 3124)
- MROH7 (maestro heat like repeat family member 7)
- NPBWR2 (neuropeptides B and W receptor 2)
- NPM1 (nucleophosmin 1)
- NUCB1 (nucleobindin 1)
- OPLAH (5-oxoprolinase, ATP-hydrolysing)
- PPIG (peptidylprolyl isomerase G)
- PRCP (prolylcarboxypeptidase)
- PSMC3IP (PSMC3 interacting protein)
- RETREG2 (reticulophagy regulator family member 2)
- RSU1 (Ras suppressor protein 1)
- SMARCD2 (SWI/SNF related BAF chromatin remodeling complex subunit D2)
- TBXA2R (thromboxane A2 receptor)
- VAV3 (vav guanine nucleotide exchange factor 3)
- XPO7 (exportin 7)

Down-regulated or lower (97):
- ANKRD12 (ankyrin repeat domain 12)
- HUNK (hormonally up-regulated Neu-associated kinase)
- HADHA (hydroxyacyl-CoA dehydrogenase trifunctional multienzyme complex subunit alpha)
- HCG4B (HLA complex group 4B)
- PTGES (prostaglandin E synthase)
- CCKBR (cholecystokinin B receptor)
- IQCH (IQ motif containing H)
- LSM14A (LSM14A mRNA processing body assembly factor)
- TPI1 (triosephosphate isomerase 1)
- HBB (hemoglobin subunit beta)
- SLC7A6 (solute carrier family 7 member 6)
- RERGL (RERG like)
- ALMS1 (ALMS1 centrosome and basal body associated protein)
- MAP4K5 (mitogen-activated protein kinase kinase kinase kinase 5)
- EMC7 (ER membrane protein complex subunit 7)
- DNTTIP2 (deoxynucleotidyltransferase terminal interacting protein 2)
- HEY1 (hes related family bHLH transcription factor with YRPW motif 1)
- MLNR (motilin receptor)
- PPID (peptidylprolyl isomerase D)
- XK (X-linked Kx blood group antigen, Kell and VPS13A binding protein)
- PTPN13 (protein tyrosine phosphatase non-receptor type 13)
- COL11A2 (collagen type XI alpha 2 chain)
- ANK1 (ankyrin 1)
- FPGS (folylpolyglutamate synthase)
- AAGAB (alpha and gamma adaptin binding protein)
- DDX4 (DEAD-box helicase 4)
- BNC2 (basonuclin zinc finger protein 2)
- TNFRSF11B (TNF receptor superfamily member 11b)
- LMO4 (LIM domain only 4)
- EIF4B (eukaryotic translation initiation factor 4B)
- KERA (keratocan)
- ID4 (inhibitor of DNA binding 4)
- BCKDK (branched chain keto acid dehydrogenase kinase)
- BCL10 (BCL10 immune signaling adaptor)
- TOMM34 (translocase of outer mitochondrial membrane 34)
- ZWINT (ZW10 interacting kinetochore protein)
- LAX1 (lymphocyte transmembrane adaptor 1)
- CD81 (CD81 molecule)
- PSG3 (pregnancy specific beta-1-glycoprotein 3)
- AAK1 (AP2 associated kinase 1)
- NPEPL1 (aminopeptidase like 1)
- CD55 (CD55 molecule (Cromer blood group))
- TBPL1 (TATA-box binding protein like 1)
- ZNF148 (zinc finger protein 148)
- RETREG2 (reticulophagy regulator family member 2)
- AKAP9 (A-kinase anchoring protein 9)
- GAPDH (glyceraldehyde-3-phosphate dehydrogenase)
- NRXN2 (neurexin 2)
- CLSTN1 (calsyntenin 1)
- DUT (deoxyuridine triphosphatase)
- CETN1 (centrin 1)
- ABCA5 (ATP binding cassette subfamily A member 5)
- MARS1 (methionyl-tRNA synthetase 1)
- LHX1 (LIM homeobox 1)
- ITSN1 (intersectin 1)
- ICOS (inducible T cell costimulator)
- ADGRE3 (adhesion G protein-coupled receptor E3)
- AKR7A3 (aldo-keto reductase family 7 member A3)
- PRPF18 (pre-mRNA processing factor 18)
- EP300 (EP300 lysine acetyltransferase)
- ITGA10 (integrin subunit alpha 10)
- ZNF821 (zinc finger protein 821)
- SLC26A1 (solute carrier family 26 member 1)
- CYP2E1 (cytochrome P450 family 2 subfamily E member 1)
- ZFAND5 (zinc finger AN1-type containing 5)
- TNPO2 (transportin 2)
- UCP3 (uncoupling protein 3)
- COQ6 (coenzyme Q6, monooxygenase)
- NSUN7 (NOP2/Sun RNA methyltransferase family member 7)
- BMAL1 (basic helix-loop-helix ARNT like 1)
- ZNF83 (zinc finger protein 83)
- LOC100499177
- BOP1 (BOP1 ribosomal biogenesis factor)
- STX1A (syntaxin 1A)
- FHL1 (four and a half LIM domains 1)
- CADM4 (cell adhesion molecule 4)
- SEC23A (SEC23 homolog A, COPII component)
- IL13RA1 (interleukin 13 receptor subunit alpha 1)
- MACF1 (microtubule actin crosslinking factor 1)
- NPRL3 (NPR3 like, GATOR1 complex subunit)
- FKBP1A (FKBP prolyl isomerase 1A)
- YRDC (yrdC N6-threonylcarbamoyltransferase domain containing)
- NPAS1 (neuronal PAS domain protein 1)
- SOS2 (SOS Ras/Rho guanine nucleotide exchange factor 2)
- AGRN (agrin)
- LEPR (leptin receptor)
- AGO2 (argonaute RISC catalytic component 2)
- EPB41L3 (erythrocyte membrane protein band 4.1 like 3)
- COCH (cochlin)
- GNL3L (G protein nucleolar 3 like)
- ZNF862 (zinc finger protein 862)
- KDR (kinase insert domain receptor)
- RB1 (RB transcriptional corepressor 1)
- SLCO5A1 (solute carrier organic anion transporter family member 5A1)
- POU3F2 (POU class 3 homeobox 2)
- ABCA6 (ATP binding cassette subfamily A member 6)
- BMP7 (bone morphogenetic protein 7)

Gene set: CPC006 JHUEM2 6H-mst- 312-11.1
